Organism: Mus musculus (genes given as human orthologs)
Source: ChEA3 benchmark signatures
Content: genes that go up after a single transcription factor is knocked out, knocked down or overexpressed (GEO study)

Genes (179):
A4GNT, ABRA, ACOT6, ADAMTS15, ADRA1B, AHSP, APBA1, APOBEC2, AXIN2, B3GNT4, B4GALNT3, BDNF, BRCA2, CASP14, CAVIN4, CCL24, CCL8, CCNJ, CCR3, CD5L, CDC42BPG, CDCA7, CDO1, CENPH, CENPI,
CGAS, CHAF1B, CLDN10, CLEC10A, CLPS, CLVS1, CMA1, COL24A1, CPA3, CRYBA1, DDIAS, DDX23, DEFA3, DEFA4, DEUP1, DNAH8, DNAJB8, DTL, DUS4L, DYNLT2, E2F4, EME1, EPHB3, EXO1, FAM222A,
FMO1, FOXRED2, FUT9, FXYD2, FXYD4, GAPT, GIPC3, GJB5, GJD3, GPC2, GPR83, GREB1, GRIFIN, GRN, GSTA3, GTSE1, GTSF1, H1-1, H1-5, H2AC13, H2AC4, H3C1, HHIP, HOPX, HORMAD1,
HOXD10, HOXD11, HOXD13, HPN, HRG, HTATSF1, IL13RA2, KCNJ16, KCNMB2, KCNQ3, KIF18B, KIFC1, KRT16, KRTAP21-1, L3MBTL2, LARS2, LCT, LGR5, LIX1, LMNB1, LSR, MAGEB5, MCC, MEX3A, MLXIPL,
MNX1, MS4A10, MYH2, MYH8, NAA20, NCAPG, NEIL3, NGF, NPB, NPY1R, NR1I3, NXPE2, OSR1, OTOR, PADI4, PDZD9, PGK2, PI16, PKP1, PLA2G2A, PLA2G4C, PLAAT5, PLPPR4, PNLIPRP1, PNLIPRP2,
PRSS41, PSRC1, PTHLH, PTPRO, RAB44, RAD54B, RBP2, RCOR2, REG4, RFX2, RMRP, RNA28S5, RNF32, RNF43, RTBDN, S100G, SCNN1G, SERINC4, SH3RF2, SKOR1, SLC30A2, SLC34A2, SLC6A12, SLC6A7, SLN,
SNORD33, SPAG5, SPINK4, SPRR4, SPTA1, SSB, STK39, STRA6, SULT1E1, SYPL2, SYT10, TEX101, TEX15, TG, TGM5, TICRR, TMEM91, TMPRSS13, TNFRSF25, TNNT2, TNNT3, TRDN, TRIM55, TRPV3, TRPV6,
UHRF1, USP49, VPS51, ZMYND10

Experiment: ATF6B KO MOUSE GSE35651 CREEDSID GENE 2659 UP
